HPS4
Homo sapiens, Enrichr library LINCS L1000 CRISPR KO Consensus Sigs

Set type: genes differentially expressed after knockdown, knockout, mutation or overexpression of the named gene
Resource: https://maayanlab.cloud/sigcom-lincs/#/Download

Up-regulated or higher (247):
A2M, ABCC4, ACSL5, ACTA1, ACTG2, ADAM28, ADARB1, AGT, AHI1, AHSP, AIFM1, AKR1C1, AKR1C2, AKR1C3, ALCAM, ANOS1, ANP32A, ANXA3, APEX1, APOA2, ARHGEF10, ASRGL1, ASXL2, ATP2A2, ATP5F1C,
AZU1, B4GALT5, BAMBI, BASP1, BBOF1, BHLHE40, BMPR1A, C3, C7, CADM1, CADPS2, CAP2, CCL5, CD74, CDC20, CDK2AP1, CELSR1, CFB, CHN2, CHPT1, CLASP2, CLGN, COG5, COL15A1, COL4A5,
COPS7A, COQ8A, CP, CREB3L1, CRISP3, CS, CXCL10, CXCL9, CYTH1, CYTL1, DAZAP2, DEPP1, DES, DIPK1A, DLK1, DNAJA3, DNAJC12, DUSP10, EEF2, ELANE, EPCAM, ESRP1, F3, FAM171A1, FOXA1,
GABRP, GALNT3, GALNT7, GCH1, GCLC, GEM, GLUL, GNAS, GPM6A, GREB1, GRIA2, GYG1, HBD, HNRNPA1, HOXB2, HP, HS2ST1, HUWE1, ID4, IGF1, IL20RA, IMPDH2, IRS1, IRS2, KANK2,
KCNN2, KHDRBS3, KIF1B, KLF9, KYNU, LAPTM4B, LGR5, LIPT1, LMCD1, LMO4, LRBA, LRIG1, LTF, MACF1, MAGEA3, MAGEA6, MAGED1, MAP3K5, MAP7, MCCC2, ME2, MECOM, MEIS1, MFHAS1, MLC1,
MLEC, MMP7, MPO, MSLN, MSMB, MUC16, MYB, MYBPC1, MYCL, MYL1, NAV3, NCALD, NEBL, NME7, NPY, NR2F1, NR2F2, NUDT9, PBX1, PCYOX1L, PDIA5, PDLIM3, PDP1, PDZRN3, PEA15,
PIGB, PIK3R1, PIP4K2A, PIP5K1B, PITRM1, PLAT, PLCB1, PPM1H, PRC1, PREPL, PRG2, PRKCA, PROM1, PRPF19, PRTN3, PRUNE2, PSME4, QDPR, RAD23B, RARRES1, RBP1, RERE, RIPK2, RPP38, RPRD1A,
RPS4Y1, RPS6KC1, RXYLT1, S100P, SCG5, SCGB1A1, SCGB2A1, SCUBE2, SCYL3, SERBP1, SERPINA1, SERPINA3, SERPINA6, SETD5, SFRP4, SFTPA2, SFTPD, SIAH2, SLC15A2, SLC1A3, SLC22A4, SLC24A3, SLC26A2, SLC27A2, SLC39A14,
SLC39A6, SLC43A1, SLC44A4, SLN, SLPI, SNTB1, SOBP, SORT1, SOX9, SPAG6, SPARCL1, SPEN, SPON1, SPRED2, SSX2IP, STAR, SVIL, TACSTD2, TAPBP, TARBP1, TBC1D8, TCIM, TDP1, TESMIN, TEX2,
TJP2, TLR4, TMEM100, TMEM47, TMOD1, TMPRSS3, TNC, TNIK, TNKS, TRIM14, TSPYL5, TTN, UCK2, UCP2, UGT2B28, VLDLR, WDR7, WFDC2, WIPI1, WT1, XPO7, ZFP36L2

Down-regulated or lower (245):
ABCG2, ABHD6, ACKR3, ADIRF, ADM, AEBP1, AHNAK2, AKIRIN1, AKR1B10, ALOX15B, AMIGO2, AMOTL2, ANXA1, AOC1, APOBEC3G, AREG, ARHGAP29, ASS1, ATP5ME, ATP6V1D, ATP8B1, BGN, BLNK, BMP2, BMP4,
BNIP3, BUD31, CA12, CA4, CAPG, CAPZA2, CASP2, CAV1, CAV2, CCN1, CCNE2, CDH16, CEACAM5, CEACAM6, CEACAM7, CEBPZ, CFD, CHIC2, CITED2, CKLF, CLCA4, CLEC3B, CLTB, COMP, COX17,
COXFA4L2, CRABP1, CRABP2, CRCT1, CRIM1, CSRP2, CST6, CTNNB1, CXCL13, CXCL14, DBI, DDT, DEGS1, DKK1, DNTT, DSTN, DUOX2, ECHDC3, EIF1AX, EIF2S3, EIF3M, EIF5A, ELOC, EMP2, EPB41L3,
EZR, F2R, F2RL1, FA2H, FBLN2, FIS1, FLG, FLNB, FST, FSTL1, FTH1, FXYD2, FZD2, GAS6, GDPD3, GINS4, GLS, GLTP, GNAI1, GNG11, GOLGA8A, GPNMB, GPR137B, GUK1, HAPLN1,
HERPUD1, HILPDA, HLA-DQA1, HMGN3, HMOX1, HOPX, HOXC6, HSPA1A, IFI6, IFITM2, IFT25, IGFBP3, IGFBP6, INAVA, INHBB, KCNJ16, KRT20, KRT8, LAMB1, LGALS4, LITAF, LPCAT1, LSM5, LY6D, LY6E,
LY96, MAFB, MAGT1, MALL, MDFIC, MDK, MET, MFAP5, MMP3, MRPL23, MSN, MT1E, MT1X, MXRA5, MZB1, NDRG1, NDUFB7, NDUFV2, NETO2, NMU, NOTCH1, NR3C1, NRN1, NUPR1, NUTF2,
PDCD4, PDHX, PDLIM4, PDZK1IP1, PFDN4, PHGDH, PHLDA1, PHLDA2, PI3, PIK3C2B, PLA1A, PLAAT3, PLAU, PLIN2, PLK1, PLK2, PLS3, POLR2J2, POLR2L, POU2AF1, PPFIBP2, PPP1R14D, PPP1R16B, PPP1R3C, PRDX2,
PRODH, PTGES, PVALB, PYGL, QPCT, RAB38, RABEP2, RAD21, RASA4, RBM26, RBM3, RBM47, RBP4, REG1A, REG1B, REX1BD, RHCG, RNF128, RPS27L, S100A10, S100A11, S100A7, SDC1, SERPINB9, SH3BGRL3,
SHCBP1, SKAP2, SLC25A1, SLC26A3, SLC2A6, SLC3A1, SLC67A1, SLC6A8, SNAI2, SOWAHC, SPINK1, SPINK5, SPON2, SPRR1A, SPRR1B, SPRR2B, SQSTM1, STK39, STMN2, SULT1C2, TAX1BP3, TBCA, TCTA, TES, TGFA,
THBS2, TMEM243, TMEM45A, TMT1A, TNIP1, TSPAN4, TSPO, TUBA4A, TXLNA, UFM1, UPP1, VAMP1, VAMP8, VDR, WTAP, YIPF5, ZG16, ZMAT3, ZNF160, ZNF586
